# CRCGN017_MCF10A.WT.HP_24H:G19

Organism: Homo sapiens
Source: Harmonizome dataset Carcinogenome Chemical Perturbation Carcinogenicity Signatures
Set type: small molecule perturbation
Association: gene-small molecule perturbation associations by differential expression of gene following small molecule perturbation
Measurement: gene expression by L1000 assay

methylene chloride 98.8 um perturbation at 24 h in MCF10A.WT.HP (Carcinogenome)

Increased expression (44):
ADO, SNAP25, HMOX1, CXCR4, CNRIP1, AGR2, DHRS2, ACAA1, SLC25A14, MYBPC1, PALS2, PLS1, SESN1, FLNB, ARHGAP12, PUS7L, ZNF134, POLR3G, WDCP, PNKP, ABHD2, CH25H, UBE2NL, TMEM168, MFAP2,
OLFML2B, OBI1, TSPYL5, ATG4A, CTSZ, AQP4, ZC3H14, PTPN20, AGPAT5, SLC17A9, PARG, RTCB, COQ8A, ZNF267, SLC27A5, POLK, SS18L2, CSTF2T, ZNF443

Decreased expression (68):
- SLC7A5 (solute carrier family 7 member 5)
- PFN1 (profilin 1)
- PCNA (proliferating cell nuclear antigen)
- ITGAE (integrin subunit alpha E)
- GOLT1B (golgi transport 1B)
- DNAJA3 (DnaJ heat shock protein family (Hsp40) member A3)
- CHIC2 (cysteine rich hydrophobic domain 2)
- PCCB (propionyl-CoA carboxylase subunit beta)
- KIF20A (kinesin family member 20A)
- EXOSC4 (exosome component 4)
- PRPF4 (pre-mRNA splicing tri-snRNP complex factor PRPF4)
- NRIP1 (nuclear receptor interacting protein 1)
- RNF167 (ring finger protein 167)
- TIMM17B (translocase of inner mitochondrial membrane 17B)
- IDH3B (isocitrate dehydrogenase (NAD(+)) 3 non-catalytic subunit beta)
- TMEM230 (transmembrane protein 230)
- S100A8 (S100 calcium binding protein A8)
- P2RX5 (purinergic receptor P2X 5)
- DDRGK1 (DDRGK domain containing 1)
- SAFB2 (scaffold attachment factor B2)
- PANK2 (pantothenate kinase 2)
- SPTBN2 (spectrin beta, non-erythrocytic 2)
- CDS2 (CDP-diacylglycerol synthase 2)
- TXNDC15 (thioredoxin domain containing 15)
- FKBP1C (FKBP prolyl isomerase family member 1C)
- HBD (hemoglobin subunit delta)
- CREG1 (cellular repressor of E1A stimulated genes 1)
- ITM2B (integral membrane protein 2B)
- SNRPB2 (small nuclear ribonucleoprotein polypeptide B2)
- HDHD3 (haloacid dehalogenase like hydrolase domain containing 3)
- SUPV3L1 (Suv3 like RNA helicase)
- LSM14B (LSM family member 14B)
- WNT4 (Wnt family member 4)
- SNRPB (small nuclear ribonucleoprotein polypeptides B and B1)
- TBL1XR1 (TBL1X/Y related 1)
- KANK1 (KN motif and ankyrin repeat domains 1)
- CDK9 (cyclin dependent kinase 9)
- UGCG (UDP-glucose ceramide glucosyltransferase)
- FZD4 (frizzled class receptor 4)
- DERL2 (derlin 2)
- LAMA5 (laminin subunit alpha 5)
- CENPB (centromere protein B)
- YAP1 (Yes1 associated transcriptional regulator)
- NEO1 (neogenin 1)
- SLC10A3 (solute carrier family 10 member 3)
- SGK1 (serum/glucocorticoid regulated kinase 1)
- AHSP (alpha hemoglobin stabilizing protein)
- STARD5 (StAR related lipid transfer domain containing 5)
- PDGFD (platelet derived growth factor D)
- INPP5J (inositol polyphosphate-5-phosphatase J)
- C1QBP (complement C1q binding protein)
- FOLR3 (folate receptor gamma)
- ADORA2A (adenosine A2a receptor)
- CFI (complement factor I)
- NES (nestin)
- UBE2G1 (ubiquitin conjugating enzyme E2 G1)
- BDKRB1 (bradykinin receptor B1)
- RASAL1 (RAS protein activator like 1)
- SEMA4A (semaphorin 4A)
- CDK18 (cyclin dependent kinase 18)
- PRCP (prolylcarboxypeptidase)
- KDM3B (lysine demethylase 3B)
- ELOVL4 (ELOVL fatty acid elongase 4)
- CD320 (CD320 molecule)
- ARAF (A-Raf proto-oncogene, serine/threonine kinase)
- ANAPC2 (anaphase promoting complex subunit 2)
- AMOTL2 (angiomotin like 2)
- NXT1 (nuclear transport factor 2 like export factor 1)
